Gene set: Anankinra PBMC GSE57253
Species: Homo sapiens
Database: Enrichr library RNA-Seq Disease Gene and Drug Signatures from GEO
Study: GSE57253
Set type: genes differentially expressed between conditions of a GEO RNA-seq study
Resource: http://www.ncbi.nlm.nih.gov/geo/

Up-regulated or higher (494):
ATP1A1, PABPC1, PTPRCAP, CD8B, ACTG1, NOSIP, ZFP36L2, SUN2, RPL10A, RPL4, IL7R, TRAF1, NPM1, AMPD2, RPSA, HLA-DRA, GIMAP7, NKTR, RPS3, CD8A, HNRNPU, RHOT2, RPL9P8, NOP53, CAPZB,
PRPF8, TBC1D10C, LEF1, EPB41, TAF15, EIF3D, BCL9L, PLCB2, RPL23AP42, EIF3H, NLRC3, NHERF1, EIF3K, DDX6, MT-ND1, PSD4, MATR3, AC010970, CYTH1, PDCD4, CORO7, BCL11B, SLC25A3, RPS16, TRABD2A,
RPL7A, RPS12, UBTF, GPI, RPL27A, GIMAP6, RPS4X, RPL17, TMSB10, RPL9, KCNAB2, PPIB, RPS21, GNAI2, MYH9, CD3G, PRRC2B, XRCC6, COX4I1, SPOCK2, FLNA, HNRNPH1, NLRP1, LAT, DEF6,
HSPA8, FCMR, DGKZ, HLA-DRB1, PRRC2A, LIME1, RPL22, DPP7, SIGIRR, WDR1, MT-ATP6, FAM78A, TRIM28, ATP5MC2, UBXN11, MSN, TMEM259, DIAPH1, RPS29, RPS15, MT-ND4, APRT, PPP1CA, NELL2, TLE5,
IL6ST, SPTBN1, ENO1, NAP1L4, ETS1, LTBP3, RPLP1, IRF2BP2, CAPNS1, MTRNR2L12, EDF1, HBA1, EEF1D, SESN3, RPL6, PCBP2, SMARCA2, CD52, CCL5, GLG1, RPS20, TCF25, DGKA, CBX7, SF1,
CFL1, RBM3, RPL31, GOLGA8B, CHD3, RPL7, CD27, RPS18, HLA-DQB1, CDC25B, MT-ND3, EIF5A, IGHG2, NAP1L1, RPL14, PCBP1, SRSF5, RBL2, CANX, TMEM63A, CHMP7, MTRNR2L1, TCF7, CORO1A, HMGB1,
ITGB2, RPL13, IGLV1-44, EIF3C, ITGAL, MT-ND6, ARHGAP4, PUM2, CCR7, MT-ND5, PRKCH, ST6GAL1, LBH, SNRNP70, BAG6, FGL2, TNFRSF25, TMC6, TPT1, TMED10, RIPOR2, RPL23A, TSC22D3, ST13, QARS,
CD2, HLA-DPB1, DYRK2, EEF1A1, VIM, SLC44A2, SPN, RPL37, TGOLN2, CPVL, RPLP2, LEPROTL1, PCSK7, NUMA1, SLC38A1, NACA, HNRNPUL1, RPS8, ABLIM1, SERBP1, RPL12, PTP4A2, NUP210, OGT, LRRFIP1,
LUC7L3, TRAC, ALDOA, SPTAN1, MAN2B1, PRKACB, TGFBR2, RPL8, FAM107B, PHB2, EIF4A1, STK4, IGLC7, TXNIP, FYN, EVL, RPL21, FUS, AKAP13, RASGRP2, FXYD5, CD74, RPS17, AQP3, RNF216,
MLXIP, SRSF11, ADD3, PECAM1, ITK, RPS27, TNFAIP2, CTDSP2, C12orf57, RPS10, DENND2D, TKT, RPS13, GIMAP5, JAK1, RPL3, SRRM2, PSAP, ARHGAP45, TC2N, SLC35E2B, PLCG1, HBB, LDLRAP1, MPEG1,
RPS14, MXD4, RPS2, CD7, SQSTM1, TGFBI, SLC25A6, NONO, PABPC4, PRKCSH, AKNA, RPS5, HNRNPK, HSP90AB1, GANAB, MPRIP, WDR6, SON, CALM1, TOP2B, ARHGDIB, CCNL2, SEMA4D, RPS11, UBA52,
MT-CO1, RPL35, ZAP70, ATP5F1B, AP1S2, GIMAP4, HBG2, GNAS, CCDC88C, RACK1, RPL19, TBC1D4, RPS9, SLC7A6, PGGHG, EEF1B2, RPL36, CD3D, EIF3A, SFPQ, TMSB4X, RNPEPL1, RPL18A, RPLP0, ESYT1,
HMGN2, STMN3, MT-CO2, RPL36A, DPEP2, CNBP, CDC42SE2, CAMK4, RPL23, PIK3IP1, IGHA2, M6PR, CD3E, RPS19, SBF1, MLLT6, CYFIP2, ITPKB, CSDE1, HADHA, GAPDH, CERK, PKM, EEF2, FBL,
MGAT1, RPL34, RPL24, LAPTM5, MYO1G, EIF3G, NDFIP1, TLN1, ACTB, GRK2, ATP5F1A, GOLGA8A, CST3, IKZF1, LYZ, RPL37A, PTBP1, PASK, RASAL3, BTG1, CD28, ARHGEF18, RPL13A, RFLNB, LIMD2,
TRBC1, CCNI, UCP2, EIF3L, MTRNR2L6, TOMM7, SF3B1, PPIA, PRPF6, INPP4A, PFKL, ARHGDIA, RPL5, RCSD1, RBM25, MGAT4A, STK10, RPL41, HNRNPA0, EIF3F, PTMA, RCAN3, IGHG3, FLII, CTSS,
DDX17, RPL32, RPL35A, PBXIP1, YWHAB, WDR82, RNF44, DDB1, S1PR1, SATB1, RPL38, SSR2, RASA3, RPS23, MTRNR2L8, DDOST, PPP2R1A, MBNL1, SIRAL2, PPP1R9B, ARL4C, TRAF3IP3, RPS6, TRBC2, VPS51,
RPL29, LENG8, ATP8B2, SNRNP200, RPS27A, EEIG1, ICAM3, TUBB, CABIN1, IL32, KLF2, RPL28, SARAF, CIRBP, SLC25A5, RPL11, MT-CO3, CD4, TXNDC5, PFN1, P4HB, ITGB7, RPS25, CD247, ARHGEF1,
ATM, BTF3, PFDN5, ANXA6, ADA2, RPS3A, KLF13, RPS7, LFNG, CALM3, TMC8, HNRNPA2B1, GIMAP1, HNRNPA1, IL16, RPS4Y1, NCOA4, FNBP1, PACS1, RPL27, OGFRL1, MFNG, PKN1, MT-ND4L, RPS24,
TSPAN14, CD5, IL10RA, CRTAP, LDHB, MTATP6P1, DEFA1B, ITGB1, EEF1G, ESYT2, ILF3, RPS28, RPS15A, NUCLEOLIN, RPL26, P2RY8, EIF3E, ATP2A3, ACADVL, MAZ, PDE7A, EIF4B, RPL10, DOCK10, EIF4G2,
RPL18, MT-CYB, CD96, IGHA1, LCK, CD6, RPS2P5, HNRNPDL, FAU, RPL30, RPL39, AHNAK, RBMX, IGHG1, GIGYF1, MT-ND2, RPL15, LTB, TESPA1

Down-regulated or lower (498):
ADAM8, ADAR, ADGRE2, ADGRG3, ADIPOR1, ADM, ALAS2, ALOX5, ALOX5AP, ALPL, ANXA3, AP5B1, APBB1IP, APMAP, APOBEC3A, APOL1, APOL2, APOL6, AQP9, ARHGAP26, ARHGAP27, ARHGAP9, ARPC5, ARRB2, B2M,
B4GALT5, BASP1, BCL3, BCL6, BRI3, BST1, BST2, BTG2, C5AR1, CAP1, CAPZA1, CARD8, CASP1, CASP4, CCR1, CD14, CD164, CD177, CD22, CD274, CD300A, CD37, CD44, CD48, CD53,
CD55, CD59, CD63, CD79A, CDA, CDC42SE1, CEACAM1, CEACAM3, CEBPB, CEBPD, CFLAR, CHST15, CHSY1, CIMAP1B, CLEC7A, CLIC1, CMPK2, CMTM6, CMTR1, CNN2, CR1, CREB5, CSF2RB, CSF3R, CSRNP1,
CST7, CTD-3088G3, CXCL16, CXCR1, CXCR2, CYBA, CYBC1, CYRIB, CYSTM1, CYTH4, DDX3X, DDX60, DDX60L, DENND3, DGAT2, DHX58, DOK3, DSC2, DTX3L, DUSP1, DYNLT1, DYSF, ECE1, EFHD2, EIF2AK2,
EIF4E3, EPSTI1, EVI2A, EVI2B, FAM157A, FAM53C, FAM8A1, FBXL5, FCAR, FCER1G, FCGR1A, FCGR1BP, FCGR2A, FCGR2B, FCGR3A, FCGR3B, FFAR2, FGR, FKBP1A, FKBP8, FLOT1, FLOT2, FOS, FOSL2, FPR1,
FPR2, FRAT2, FTH1, FTL, FURIN, FYB1, GAB2, GABARAP, GBP1, GBP2, GBP4, GBP5, GCA, GK, GLIPR2, GLT1D1, GLUL, GMIP, GNB2, GNG10, GNG5, GPSM3, GRAMD1A, GRINA, GSDMD,
GTPBP1, GYG1, GYPC, GZMB, H2AC6, H2BC21, H3-3A, H3-3B, HCAR2, HCAR3, HCK, HELZ2, HERC5, HERC6, HK3, HLA-A, HLA-B, HLA-C, HLA-DRB4, HLA-E, HRH2, HSD17B11, HSH2D, HSPA6, IER2,
IFI16, IFI30, IFI35, IFI44, IFI44L, IFI6, IFIH1, IFIT1, IFIT2, IFIT3, IFIT5, IFITM1, IFITM2, IFITM3, IFNAR1, IFNGR1, IFNGR2, IGHM, IGKC, IGLC2, IGSF6, IL10RB, IL17RA, IL18RAP, IL1B,
IL1R2, IL1RN, IL4R, IMPDH1, IQSEC1, IRAG1, IRF1, IRF7, IRF9, ISG15, ISG20, ITGAM, ITGAX, ITM2B, ITPRIP, JAK3, JAML, JCHAIN, JPT1, JUNB, KCNJ15, KCNJ2, KDM6B, KIAA0040, KLF6,
KPNB1, KREMEN1, LAP3, LASP1, LAT2, LCP1, LGALS9, LILRA2, LILRA5, LILRA6, LILRB2, LILRB3, LIMK2, LITAF, LLNLF-173C4, LMNB1, LPCAT2, LRG1, LRP10, LRRK2, LSP1, LTA4H, LY6E, LYN, MAPK14,
MARCKS, MBOAT7, MCEMP1, MCL1, MCTP2, MEFV, MEGF9, MIDN, MKNK1, MLKL, MME, MMP25, MMP9, MNDA, MOB1A, MOV10, MS4A1, MSL1, MSL3, MSRB1, MVP, MX1, MX2, MXD1, MYD88,
MYL12A, MYO1F, N4BP1, NABP1, NADK, NAIP, NAMPT, NAMPTP1, NATD1, NBEAL2, NCF1B, NCF1C, NCF2, NCF4, NFAM1, NFE2, NFIL3, NIBAN1, NIBAN3, NINJ1, NLRC4, NLRC5, NMI, NQO2, NRBF2,
NRDC, NT5C2, NTNG2, NUMB, OAS1, OAS2, OAS3, OASL, OAZ1, P2RY13, PADI2, PARP10, PARP12, PARP14, PARP9, PFKFB3, PGD, PGK1, PGS1, PHC2, PHF11, PHF21A, PICALM, PIK3AP1, PIM3,
PLAC8, PLBD1, PLEK, PLEKHO2, PLP2, PLSCR1, PLXNC1, PML, PNRC1, PPP1R18, PPP1R3B, PRKCD, PROK2, PRR13, PSMB9, PSME1, PSME2, PTEN, PTK2B, PTPRC, PTPRJ, PXN, PYGL, QPCT, R3HDM4,
RAB24, RAB31, RAB5IF, RAC2, RALB, RARA, RASGRP4, RASSF2, RBCK1, RGS19, RGS2, RHOG, RIGI, RNF10, RNF13, RNF149, RNF213, RNF24, RP11-124L9, RP11-206L10, RP11-848G14, RSAD2, RTN3, S100A11, S100A12,
S100A4, S100A6, S100A8, SAMD9, SAMD9L, SAT1, SBNO2, SCO2, SDCBP, SECTM1, SELL, SERPINA1, SERPINB1, SERPING1, SH3BP2, SH3GLB1, SHISA5, SHKBP1, SIGLEC1, SIGLEC14, SIGLEC5, SIRPA, SIRPB1, SLA, SLC11A1,
SLC12A9, SLC16A3, SLC22A4, SLC25A37, SLC25A39, SLC25A44, SLC2A3, SLC6A6, SMCHD1, SNX3, SOCS3, SOD2, SP100, SP110, SPI1, SQOR, SRGN, SRPK1, ST3GAL4, STAT1, STAT2, STAT3, STAT5B, STEAP4, STOM,
STX11, STX3, TALDO1, TAP1, TAP2, TCIRG1, TCL1A, TECPR2, TFE3, THEMIS2, TLE3, TLR1, TLR2, TLR4, TLR5, TLR8, TMEM123, TMEM140, TMEM154, TNFAIP6, TNFRSF10C, TNFRSF1A, TNFRSF1B, TNFSF10, TNFSF13B,
TNIP1, TP53I11, TPD52L2, TRAFD1, TRANK1, TREM1, TREML2, TRIM21, TRIM22, TRIM25, TRIM38, TRIM56, TRIM69, TSPO, TUBA1A, TYMP, TYROBP, UBC, UBE2D1, UBE2D3, UBE2J1, UBE2L6, UBXN2B, UNC93B1, UPP1,
USB1, USP15, USP18, VAPA, VASP, VMP1, VNN1, VNN2, VPS9D1, VSIR, WDFY3, WSB1, XAF1, XPO6, YBX3, YPEL3, ZBP1, ZCCHC2, ZDHHC18, ZFP36, ZFP36L1, ZNFX1, ZYX
